CB-99-NG16_10uM
Homo sapiens, Harmonizome dataset NIBR DRUG-seq U2OS MoA Box Gene Expression Profiles

Dose=10uM, Duvelisib, lipid kinase inhibitor targeting PIK3CD (Novartis, 50905713)

Link: https://pubchem.ncbi.nlm.nih.gov/compound/50905713
Set type: drug perturbation
Association: gene-drug perturbation associations by differential expression of gene following drug perturbation
Measurement: gene expression by RNA-seq

Increased expression (149):
RPL28, NNMT, RPL13A, NPC2, RPS11, RPL18A, RPS9, CLPTM1L, RPL15, RPS19, RPL19, GPX4, RPS18, SERF2, MT2A, C19orf33, RPL23, CST3, RPLP1, RPL10A, MRPL13, HDAC5, ITGB5, RPL18, MFAP2,
CCN2, GAS6, IGFBP7, RPS16, IER3, SMIM29, PMEPA1, C12orf57, TIMP1, HRNR, KRT17, TAGLN, RPLP2, RPL4, RPL27A, MYL2, RPS15, RPS10, RPS3, UXT, PFDN5, SERPINE1, MT1E, UBA52, ETHE1,
CTSL, RPL26, TMSB10, TNNI3, CD9, SSR4, TNNT1, SELENOM, RPS17, EEF1D, RPL5, C1orf198, ZNF90, MYL12A, GADD45B, RPL37, PTP4A3, RPS4X, RPL34, MYL12B, FAU, RSL24D1, C5orf46, RACK1, RPL38,
CLU, RPL7A, RPS25, ALKBH7, RPL30, RPL36, WDR45, RPL3, UBC, RPS13, DDOST, CXCL14, RRAS, CRYAB, ABTB1, NOP53, GRN, LOXL1, IL18, RPS8, MAGED2, IMPDH2, TMEM256, RBP1, YPEL3,
RABAC1, RPL6, ILK, MVP, MZT2B, PEX39, ABHD4, RPL27, RPS7, RPL29, PHC2, LEPROT, TBC1D10C, TSTD1, SH3PXD2A, ATP6V0B, KRT18, TRPM2, CD59, DDTL, PSMB8, NBEAL1, NENF, TVP23B, CITED2,
RPL12, DNPEP, TINAGL1, CD63, C19orf53, ITM2B, MGST3, GLRX, RPS24, C6orf15, IFITM3, SMPD3, WIPI2, RPS21, ATRAID, RPL41, RPL8, TMEM45A, YPEL1, BLOC1S1, RPS27A, RPS15A, AKR1A1, PRAF2

Decreased expression (84):
- NDUFAF8 (NADH:ubiquinone oxidoreductase complex assembly factor 8)
- DDIT4 (DNA damage inducible transcript 4)
- UPP1 (uridine phosphorylase 1)
- COTL1 (coactosin like F-actin binding protein 1)
- EIF4EBP1 (eukaryotic translation initiation factor 4E binding protein 1)
- CALB2 (calbindin 2)
- TPI1 (triosephosphate isomerase 1)
- SLC39A14 (solute carrier family 39 member 14)
- SUMO2 (small ubiquitin like modifier 2)
- MTHFD2 (methylenetetrahydrofolate dehydrogenase (NADP+ dependent) 2, methenyltetrahydrofolate cyclohydrolase)
- JPT1 (Jupiter microtubule associated homolog 1)
- PRELID1 (PRELI domain containing 1)
- CHAC1 (ChaC glutathione specific gamma-glutamylcyclotransferase 1)
- GPT2 (glutamic--pyruvic transaminase 2)
- PGK1 (phosphoglycerate kinase 1)
- CEBPB (CCAAT enhancer binding protein beta)
- PSPH (phosphoserine phosphatase)
- LOC112694756 (uncharaterized LOC112694756)
- SRMS (src-related kinase lacking C-terminal regulatory tyrosine and N-terminal myristylation sites)
- ELAVL1 (ELAV like RNA binding protein 1)
- DTYMK (deoxythymidylate kinase)
- FLOT1 (flotillin 1)
- HDGF (heparin binding growth factor)
- PRPF19 (pre-mRNA processing factor 19)
- SLC6A9 (solute carrier family 6 member 9)
- SSRP1 (structure specific recognition protein 1)
- UTP4 (UTP4 small subunit processome component)
- RAB7B (RAB7B, member RAS oncogene family)
- THY1 (Thy-1 cell surface antigen)
- SRSF2 (serine and arginine rich splicing factor 2)
- CHCHD3 (coiled-coil-helix-coiled-coil-helix domain containing 3)
- CALM1 (calmodulin 1)
- BIRC5 (baculoviral IAP repeat containing 5)
- ENO1 (enolase 1)
- TFDP1 (transcription factor Dp-1)
- DNAJC5 (DnaJ heat shock protein family (Hsp40) member C5)
- TXNL4A (thioredoxin like 4A)
- FKBP4 (FKBP prolyl isomerase 4)
- PSMD8 (proteasome 26S subunit, non-ATPase 8)
- SDF2L1 (stromal cell derived factor 2 like 1)
- CUL4A (cullin 4A)
- DNAJB1 (DnaJ heat shock protein family (Hsp40) member B1)
- TRIAP1 (TP53 regulated inhibitor of apoptosis 1)
- HNRNPA2B1 (heterogeneous nuclear ribonucleoprotein A2/B1)
- SEPHS1 (selenophosphate synthetase 1)
- KPNB1 (karyopherin subunit beta 1)
- UQCC1 (ubiquinol-cytochrome c reductase complex assembly factor 1)
- DEF8 (differentially expressed in FDCP 8 homolog)
- NUP54 (nucleoporin 54)
- NOP56 (NOP56 ribonucleoprotein)
- NPM3 (nucleophosmin/nucleoplasmin 3)
- UBE2C (ubiquitin conjugating enzyme E2 C)
- SHMT2 (serine hydroxymethyltransferase 2)
- SLC25A21 (solute carrier family 25 member 21)
- IMPDH1 (inosine monophosphate dehydrogenase 1)
- DDB2 (damage specific DNA binding protein 2)
- SCD (stearoyl-CoA desaturase)
- PYCR1 (pyrroline-5-carboxylate reductase 1)
- ZWINT (ZW10 interacting kinetochore protein)
- EIF3I (eukaryotic translation initiation factor 3 subunit I)
- RBM3 (RNA binding motif protein 3)
- DTNA (dystrobrevin alpha)
- RBM14-RBM4 (RBM14-RBM4 readthrough)
- CDKN3 (cyclin dependent kinase inhibitor 3)
- SCAF1 (SR-related CTD associated factor 1)
- CCT7 (chaperonin containing TCP1 subunit 7)
- MTCH1 (mitochondrial carrier 1)
- CRABP2 (cellular retinoic acid binding protein 2)
- DNAJA3 (DnaJ heat shock protein family (Hsp40) member A3)
- PHGDH (phosphoglycerate dehydrogenase)
- RAB29 (RAB29, member RAS oncogene family)
- CMSS1 (cms1 ribosomal small subunit homolog)
- HOMER1 (homer scaffold protein 1)
- RFK (riboflavin kinase)
- TIMM44 (translocase of inner mitochondrial membrane 44)
- STIMATE (STIM activating enhancer)
- ADRM1 (ADRM1 26S proteasome ubiquitin receptor)
- PACSIN2 (protein kinase C and casein kinase substrate in neurons 2)
- ZNF655 (zinc finger protein 655)
- AP2S1 (adaptor related protein complex 2 subunit sigma 1)
- PLEKHB2 (pleckstrin homology domain containing B2)
- MRPL20 (mitochondrial ribosomal protein L20)
- RAD23B (RAD23 nucleotide excision repair protein B)
- AFG3L2 (AFG3 like matrix AAA peptidase subunit 2)
